CPC016 MCF7 6H-pi 828-10.0
Homo sapiens, Enrichr library LINCS L1000 Chem Pert

Set type: genes differentially expressed after treatment with a drug or compound
Resource: https://clue.io/

Up-regulated or higher (42):
- KDM4B (lysine demethylase 4B)
- CCKBR (cholecystokinin B receptor)
- AOX1 (aldehyde oxidase 1)
- GPER1 (G protein-coupled estrogen receptor 1)
- ABI2 (abl interactor 2)
- EI24 (EI24 autophagy associated transmembrane protein)
- CCDC30 (coiled-coil domain containing 30)
- BNC2 (basonuclin zinc finger protein 2)
- MEAK7 (MTOR associated protein MEAK7)
- CCND2 (cyclin D2)
- RRP1B (ribosomal RNA processing 1B)
- DTNA (dystrobrevin alpha)
- WBP1L (WW domain binding protein 1 like)
- ALG12 (ALG12 alpha-1,6-mannosyltransferase)
- MAPRE3 (microtubule associated protein RP/EB family member 3)
- OCEL1 (occludin/ELL domain containing 1)
- DEFB1 (defensin beta 1)
- PIP (prolactin induced protein)
- GMFB (glia maturation factor beta)
- HAVCR1 (hepatitis A virus cellular receptor 1)
- RAB3GAP2 (RAB3 GTPase activating non-catalytic protein subunit 2)
- TLE6 (TLE family member 6, subcortical maternal complex member)
- TCP11L1 (t-complex 11 like 1)
- ITIH4 (inter-alpha-trypsin inhibitor heavy chain 4)
- CACNA1G (calcium voltage-gated channel subunit alpha1 G)
- P4HA2 (prolyl 4-hydroxylase subunit alpha 2)
- PIP4K2A (phosphatidylinositol-5-phosphate 4-kinase type 2 alpha)
- NCKAP1 (NCK associated protein 1)
- PRKX (protein kinase cAMP-dependent X-linked catalytic subunit)
- NTRK2 (neurotrophic receptor tyrosine kinase 2)
- GSAP (gamma-secretase activating protein)
- PAGR1 (PAXIP1 associated glutamate rich protein 1)
- TNPO2 (transportin 2)
- ODR4 (odr-4 GPCR localization factor homolog)
- APOF (apolipoprotein F)
- ADO (2-aminoethanethiol dioxygenase)
- ARHGAP6 (Rho GTPase activating protein 6)
- CAPN10 (calpain 10)
- IDUA (alpha-L-iduronidase)
- CLEC4A (C-type lectin domain family 4 member A)
- PWP1 (PWP1 homolog, endonuclein)
- ERBIN (erbb2 interacting protein)

Down-regulated or lower (65):
HOOK1, GP2, BABAM2, ETF1, EXOSC5, ADGRE5, CRY2, CYP3A43, CD7, CREBL2, FKBP4, CRELD1, CA12, CDK6, CYP1A1, HLF, MELK, BZW1, UBE3C, GRIN2C, NALF2, NPEPL1, TMEM267, ANO2, CALM1,
CEP290, CHI3L1, SIKE1, DCUN1D4, ADAMTS8, EGFL6, CTNNA1, LPGAT1, KPLCE, HSPH1, HFE, ADSS2, CPNE3, HLTF, BATF, PCLAF, CDC27, OPLAH, LDAH, CACYBP, ATP2B2, SMYD3, EED, KLHL21, ABHD2,
AOAH, COASY, NUSAP1, CEP72, BAHD1, KCNJ5, IFNA2, ZNF586, CMPK1, ATP9A, CCDC33, CYLD, PLXNA1, GFRA2, DLEC1
